triflupromazine-1691
Homo sapiens, Harmonizome dataset CMAP Signatures of Differentially Expressed Genes for Small Molecules

Set type: small molecule perturbation
Association: gene-small molecule associations by differential expression of gene following small molecule perturbation
Measurement: gene expression by microarray

Increased expression (100):
ZCCHC24, NUMA1, SPG21, RGS19, PEX26, CRIP1, CACNA1H, AKAP7, ABLIM3, MTCP1, PACS1, PYCR3, PPP2R3B, COL1A1, SPART, TAGLN3, IKBKE, RNF125, IL17RA, CDC25A, GLRX3, PML, SPTBN1, PIP5K1A, SAYSD1,
RPL13P5, ABHD6, PSG9, RAD23B, RPS14, GSTM4, USE1, NR4A1, CAVIN1, HNMT, PDK2, HAP1, TPR, MTA1, ATF3, PIDD1, THEM6, ATAT1, ARL2BP, STX7, TUBA3C, IDS, RGS17, AP3S2, PLK4,
PLAGL1, NFX1, NECTIN3, TRIM2, SNAI2, TTLL1, ZFPL1, DGAT1, KCNS1, JUND, ARL4C, TAF5L, ARID3B, TANC2, ACKR5, OSGIN2, FLOT1, ACVR1B, POU2F2, DMAC2L, PIGQ, ZNF227, SAFB2, FBXO11, ARTN,
KRI1, PCDHB13, ZNF506, GRB10, NCAPH2, KCTD7, JAKMIP2, LONP2, MED25, CTIF, ASAP3, VPS50, NEK2, SIX2, BIK, RHBDD3, TNKS2, GPR137, RANBP3, WDR62, ICA1, TWF2, CDC42EP1, RAB28, GOSR2

Decreased expression (98):
- RNF31 (ring finger protein 31)
- RAB4B (RAB4B, member RAS oncogene family)
- GRB7 (growth factor receptor bound protein 7)
- ACADSB (acyl-CoA dehydrogenase short/branched chain)
- ADGRE5 (adhesion G protein-coupled receptor E5)
- ARID3A (AT-rich interaction domain 3A)
- METTL2B (methyltransferase 2B, tRNA N3-cytidine)
- GSTA4 (glutathione S-transferase alpha 4)
- SMPD2 (sphingomyelin phosphodiesterase 2)
- CA11 (carbonic anhydrase 11 (inactive))
- SLC12A5 (solute carrier family 12 member 5)
- FBRS (fibrosin)
- ZNF211 (zinc finger protein 211)
- EPHA4 (EPH receptor A4)
- MNX1 (motor neuron and pancreas homeobox 1)
- THRAP3 (thyroid hormone receptor associated protein 3)
- QTRT1 (queuine tRNA-ribosyltransferase catalytic subunit 1)
- MPP3 (MAGUK p55 scaffold protein 3)
- LRP3 (LDL receptor related protein 3)
- MACO1 (macoilin 1)
- ELP3 (elongator acetyltransferase complex subunit 3)
- MAP9 (microtubule associated protein 9)
- PTPN9 (protein tyrosine phosphatase non-receptor type 9)
- C5 (complement C5)
- IRAK4 (interleukin 1 receptor associated kinase 4)
- FBXW7 (F-box and WD repeat domain containing 7)
- AMPD2 (adenosine monophosphate deaminase 2)
- ABCC4 (ATP binding cassette subfamily C member 4 (PEL blood group))
- C14orf132 (chromosome 14 open reading frame 132)
- NPFFR1 (neuropeptide FF receptor 1)
- TRMT13 (tRNA methyltransferase 13)
- CLCN5 (Cl-/H+ antiporter 5)
- APBB3 (amyloid beta precursor protein binding family B member 3)
- UNC119 (unc-119 lipid binding chaperone)
- WRN (WRN RecQ like helicase)
- WDR91 (WD repeat domain 91)
- IRF2BP1 (interferon regulatory factor 2 binding protein 1)
- SLC12A9 (solute carrier family 12 member 9)
- NPIPB15 (nuclear pore complex interacting protein family member B15)
- METTL8 (methyltransferase 8, tRNA N3-cytidine)
- DAAM1 (dishevelled associated activator of morphogenesis 1)
- ACTR8 (actin related protein 8)
- CHPF (chondroitin polymerizing factor)
- CCNT1 (cyclin T1)
- APOD (apolipoprotein D)
- RASA2 (RAS p21 protein activator 2)
- HPSE (heparanase)
- TCTA (T cell leukemia translocation altered)
- ATF7IP2 (activating transcription factor 7 interacting protein 2)
- XPNPEP3 (X-prolyl aminopeptidase 3)
- ZNF205 (zinc finger protein 205)
- SLC35C1 (solute carrier family 35 member C1)
- LAS1L (LAS1 like ribosome biogenesis factor)
- GNL1 (G protein nucleolar 1)
- CAPRIN2 (caprin family member 2)
- MC1R (melanocortin 1 receptor)
- ABHD18 (abhydrolase domain containing 18)
- GMEB1 (glucocorticoid modulatory element binding protein 1)
- HGSNAT (heparan-alpha-glucosaminide N-acetyltransferase)
- ACSS3 (acyl-CoA synthetase short chain family member 3)
- FER (FER tyrosine kinase)
- NAA16 (N-alpha-acetyltransferase 16, NatA auxiliary subunit)
- DACH1 (dachshund family transcription factor 1)
- CLUHP3 (CLUH pseudogene 3)
- KMT5A (lysine methyltransferase 5A)
- CIDEC (cell death inducing DFFA like effector c)
- MIA2 (MIA SH3 domain ER export factor 2)
- ZMAT5 (zinc finger matrin-type 5)
- DCP1A (decapping mRNA 1A)
- ST3GAL5 (ST3 beta-galactoside alpha-2,3-sialyltransferase 5)
- CLCF1 (cardiotrophin like cytokine factor 1)
- SLC25A23 (solute carrier family 25 member 23)
- FAM114A2 (family with sequence similarity 114 member A2)
- TMEM62 (transmembrane protein 62)
- GNAZ (G protein subunit alpha z)
- LGMN (legumain)
- ANXA2P3 (annexin A2 pseudogene 3)
- DFFB (DNA fragmentation factor subunit beta)
- ALKBH4 (alkB homolog 4, lysine demethylase)
- ALG12 (ALG12 alpha-1,6-mannosyltransferase)
- GUSBP3 (GUSB pseudogene 3)
- KLHL36 (kelch like family member 36)
- IDI2-AS1 (IDI2 antisense RNA 1)
- CUEDC1 (CUE domain containing 1)
- TBX19 (T-box transcription factor 19)
- GLS2 (glutaminase 2)
- RNF170 (ring finger protein 170)
- CEBPA (CCAAT enhancer binding protein alpha)
- GBP2 (guanylate binding protein 2)
- H2BC10 (H2B clustered histone 10)
- SPIDR (scaffold protein involved in DNA repair)
- TWSG1 (twisted gastrulation BMP signaling modulator 1)
- NDRG1 (N-myc downstream regulated 1)
- RPRM (reprimo, TP53 dependent G2 arrest mediator homolog)
- CSTA (cystatin A)
- BCORL1 (BCL6 corepressor like 1)
- CARD8 (caspase recruitment domain family member 8)
- CYP1A1 (cytochrome P450 family 1 subfamily A member 1)
